Gene list: Vitamin K4_AsPC-1
Species: Homo sapiens
Database: Harmonizome dataset Tahoe Therapeutics Tahoe 100M Perturbation Atlas
Description: Vitamin K4 perturbation in AsPC-1 cell line (Tahoe Therapeutics)
Set type: drug perturbation
Association: gene-drug perturbation associations by differential expression of gene following drug perturbation
Measurement: gene expression by RNA-seq

Increased expression (100):
- PSD3 (pleckstrin and Sec7 domain containing 3)
- GLS2 (glutaminase 2)
- LHFPL2 (LHFPL tetraspan subfamily member 2)
- TSC22D2 (TSC22 domain family member 2)
- CCNL1 (cyclin L1)
- OGA (O-GlcNAcase)
- OSBPL3 (oxysterol binding protein like 3)
- SLC20A1 (solute carrier family 20 member 1)
- NEK7 (NIMA related kinase 7)
- ITGA6 (integrin subunit alpha 6)
- GDA (guanine deaminase)
- ABTB2 (ankyrin repeat and BTB domain containing 2)
- TRA2A (transformer 2 alpha homolog)
- HNRNPH1 (heterogeneous nuclear ribonucleoprotein H1)
- EPS8 (EGFR pathway substrate 8, signaling adaptor)
- TUFT1 (tuftelin 1)
- FGD4 (FYVE, RhoGEF and PH domain containing 4)
- HPCAL1 (hippocalcin like 1)
- ADAM9 (ADAM metallopeptidase domain 9)
- NCOA3 (nuclear receptor coactivator 3)
- TOP1 (DNA topoisomerase I)
- ARHGAP26 (Rho GTPase activating protein 26)
- MYO6 (myosin VI)
- TNFRSF21 (TNF receptor superfamily member 21)
- LUC7L3 (LUC7 like 3 pre-mRNA splicing factor)
- PNISR (PNN interacting serine and arginine rich protein)
- HNRNPA2B1 (heterogeneous nuclear ribonucleoprotein A2/B1)
- SREK1 (splicing regulatory glutamic acid and lysine rich protein 1)
- ADGRF1 (adhesion G protein-coupled receptor F1)
- ANLN (anillin, actin binding protein)
- PDGFA (platelet derived growth factor subunit A)
- PPARG (peroxisome proliferator activated receptor gamma)
- CYP3A5 (cytochrome P450 family 3 subfamily A member 5)
- SEMA3C (semaphorin 3C)
- CDH17 (cadherin 17)
- ANKRD10 (ankyrin repeat domain 10)
- QKI (QKI, KH domain containing RNA binding)
- SPTBN1 (spectrin beta, non-erythrocytic 1)
- PPP1R15A (protein phosphatase 1 regulatory subunit 15A)
- CERT1 (ceramide transporter 1)
- RPL4 (ribosomal protein L4)
- TRIO (trio Rho guanine nucleotide exchange factor)
- BAIAP2L1 (BAR/IMD domain containing adaptor protein 2 like 1)
- MKI67 (marker of proliferation Ki-67)
- NPTN (neuroplastin)
- VRK2 (VRK serine/threonine kinase 2)
- CAPRIN2 (caprin family member 2)
- RBM39 (RNA binding motif protein 39)
- KDM6A (lysine demethylase 6A)
- NRIP1 (nuclear receptor interacting protein 1)
- RSRC2 (arginine and serine rich coiled-coil 2)
- VCL (vinculin)
- HNRNPA1 (heterogeneous nuclear ribonucleoprotein A1)
- CRIM1 (cysteine rich transmembrane BMP regulator 1)
- ACTG1 (actin gamma 1)
- KCMF1 (potassium channel modulatory factor 1)
- PTPRJ (protein tyrosine phosphatase receptor type J)
- CLMN (calmin)
- ARL6IP1 (ARL6 interacting reticulophagy regulator 1)
- DYRK1A (dual specificity tyrosine phosphorylation regulated kinase 1A)
- EPCAM (epithelial cell adhesion molecule)
- TMEM164 (transmembrane protein 164)
- WDFY3 (WD repeat and FYVE domain containing 3)
- MARCHF6 (membrane associated ring-CH-type finger 6)
- PLEC (plectin)
- MEMO1 (mediator of cell motility 1)
- ECT2 (epithelial cell transforming 2)
- COTL1 (coactosin like F-actin binding protein 1)
- SSBP2 (single stranded DNA binding protein 2)
- AUH (AU RNA binding methylglutaconyl-CoA hydratase)
- KLF7 (KLF transcription factor 7)
- TENT2 (terminal nucleotidyltransferase 2)
- TRIM36 (tripartite motif containing 36)
- AFDN (afadin, adherens junction formation factor)
- DIAPH3 (diaphanous related formin 3)
- TPD52 (tumor protein D52)
- ARHGAP29 (Rho GTPase activating protein 29)
- BHLHE40 (basic helix-loop-helix family member e40)
- TNFRSF10B (TNF receptor superfamily member 10b)
- DHX15 (DEAH-box helicase 15)
- CNOT4 (CCR4-NOT transcription complex subunit 4)
- SLC5A3 (solute carrier family 5 member 3)
- RYK (receptor like tyrosine kinase)
- NOS1AP (nitric oxide synthase 1 adaptor protein)
- VAPA (VAMP associated protein A)
- HIBADH (3-hydroxyisobutyrate dehydrogenase)
- PSME4 (proteasome activator subunit 4)
- MEF2A (myocyte enhancer factor 2A)
- ASPM (assembly factor for spindle microtubules)
- CD47 (CD47 molecule)
- DENND3 (DENN domain containing 3)
- ZNF292 (zinc finger protein 292)
- AREG (amphiregulin)
- ARGLU1 (arginine and glutamate rich 1)
- NCAPG2 (non-SMC condensin II complex subunit G2)
- SDC4 (syndecan 4)
- CENPF (centromere protein F)
- OLA1 (Obg like ATPase 1)
- USP12 (ubiquitin specific peptidase 12)
- YTHDC1 (YTH N6-methyladenosine RNA binding protein C1)

Decreased expression (100):
- SMURF1 (SMAD specific E3 ubiquitin protein ligase 1)
- IGFBP3 (insulin like growth factor binding protein 3)
- ITGA2 (integrin subunit alpha 2)
- ARPC1B (actin related protein 2/3 complex subunit 1B)
- DHRS9 (dehydrogenase/reductase 9)
- SACK1A (scaffolding CK1 anchoring protein A)
- TMSB10 (thymosin beta 10)
- LAMB3 (laminin subunit beta 3)
- TXNIP (thioredoxin interacting protein)
- EGFR (epidermal growth factor receptor)
- F3 (coagulation factor III, tissue factor)
- FLNB (filamin B)
- RABGEF1 (RAB guanine nucleotide exchange factor 1)
- NDRG1 (N-myc downstream regulated 1)
- AKAP12 (A-kinase anchoring protein 12)
- VIM (vimentin)
- CD55 (CD55 molecule (Cromer blood group))
- TXNRD1 (thioredoxin reductase 1)
- DOCK5 (dedicator of cytokinesis 5)
- EZR (ezrin)
- SKAP2 (src kinase associated phosphoprotein 2)
- KLK10 (kallikrein related peptidase 10)
- DDX60L (DExD/H-box 60 like)
- ARPC1A (actin related protein 2/3 complex subunit 1A)
- GAPDH (glyceraldehyde-3-phosphate dehydrogenase)
- EFNA5 (ephrin A5)
- APLP2 (amyloid beta precursor like protein 2)
- CLMP (CXADR like cell adhesion molecule)
- FTH1 (ferritin heavy chain 1)
- MAML2 (mastermind like transcriptional coactivator 2)
- TPM4 (tropomyosin 4)
- UBC (ubiquitin C)
- ERC2 (ELKS/RAB6-interacting/CAST family member 2)
- ANTXR2 (ANTXR cell adhesion molecule 2)
- MXD1 (MAX dimerization protein 1)
- TPT1 (tumor protein, translationally-controlled 1)
- HMGA1 (high mobility group AT-hook 1)
- UBE2H (ubiquitin conjugating enzyme E2 H)
- TM4SF1 (transmembrane 4 L six family member 1)
- PABPC1 (poly(A) binding protein cytoplasmic 1)
- MAP4K4 (mitogen-activated protein kinase kinase kinase kinase 4)
- TRRAP (transformation/transcription domain associated protein)
- YWHAZ (tyrosine 3-monooxygenase/tryptophan 5-monooxygenase activation protein zeta)
- MCL1 (MCL1 apoptosis regulator, BCL2 family member)
- GREB1L (GREB1 like retinoic acid receptor coactivator)
- GPRC5A (G protein-coupled receptor class C group 5 member A)
- VCAN (versican)
- CAP1 (cyclase associated actin cytoskeleton regulatory protein 1)
- ZSWIM6 (zinc finger SWIM-type containing 6)
- THSD4 (thrombospondin type 1 domain containing 4)
- B2M (beta-2-microglobulin)
- P4HA1 (prolyl 4-hydroxylase subunit alpha 1)
- MUC17 (mucin 17, cell surface associated)
- FERMT1 (FERM domain containing kindlin 1)
- LMO7 (LIM domain 7)
- PITPNC1 (phosphatidylinositol transfer protein cytoplasmic 1)
- CALM2 (calmodulin 2)
- SEC31A (SEC31 homolog A, COPII component)
- SMC3 (structural maintenance of chromosomes 3)
- RIOK3 (RIO kinase 3)
- CDCP1 (CUB domain containing protein 1)
- BNIP3L (BCL2 interacting protein 3 like)
- SVIL (supervillin)
- PPARD (peroxisome proliferator activated receptor delta)
- GBE1 (1,4-alpha-glucan branching enzyme 1)
- FAM3C (FAM3 metabolism regulating signaling molecule C)
- EGR1 (early growth response 1)
- PDE4D (phosphodiesterase 4D)
- ARF4 (ARF GTPase 4)
- ZMYND8 (zinc finger MYND-type containing 8)
- DIAPH1 (diaphanous related formin 1)
- CALU (calumenin)
- RRBP1 (ribosome binding protein 1)
- FTL (ferritin light chain)
- UPP1 (uridine phosphorylase 1)
- EIF2AK2 (eukaryotic translation initiation factor 2 alpha kinase 2)
- HSP90AA1 (heat shock protein 90 alpha family class A member 1)
- EXT1 (exostosin glycosyltransferase 1)
- AK1 (adenylate kinase 1)
- LRRFIP1 (LRR binding FLII interacting protein 1)
- PRSS3 (serine protease 3)
- DIAPH2 (diaphanous related formin 2)
- CEACAM1 (CEA cell adhesion molecule 1)
- OSMR (oncostatin M receptor)
- IMMP2L (inner mitochondrial membrane peptidase subunit 2)
- ARPC2 (actin related protein 2/3 complex subunit 2)
- PGK1 (phosphoglycerate kinase 1)
- LY6E (lymphocyte antigen 6 family member E)
- HMGA2 (high mobility group AT-hook 2)
- HERC4 (HECT and RLD domain containing E3 ubiquitin protein ligase 4)
- AKAP9 (A-kinase anchoring protein 9)
- IQGAP1 (IQ motif containing GTPase activating protein 1)
- SLC35F3 (solute carrier family 35 member F3)
- HSP90AB1 (heat shock protein 90 alpha family class B member 1)
- RPS21 (ribosomal protein S21)
- PTPN12 (protein tyrosine phosphatase non-receptor type 12)
- ASAP2 (ArfGAP with SH3 domain, ankyrin repeat and PH domain 2)
- TRIP12 (thyroid hormone receptor interactor 12)
- ERGIC1 (endoplasmic reticulum-golgi intermediate compartment 1)
- ZCCHC7 (zinc finger CCHC-type containing 7)
